AC-94-JQ48_10uM
Homo sapiens, Harmonizome dataset NIBR DRUG-seq U2OS MoA Box Gene Expression Profiles

Dose=10uM, 5-[(R)-2-Cyano-2-((S)-2-phenylamino-3-m-tolyl-propionylamino)-ethoxymethyl]-2-fluoro-benzoic acid, Cathepsin B Inhibitors targeting CTSB (Novartis, 9891108)

Link: https://pubchem.ncbi.nlm.nih.gov/compound/9891108
Set type: drug perturbation
Association: gene-drug perturbation associations by differential expression of gene following drug perturbation
Measurement: gene expression by RNA-seq

Increased expression (2):
- KLRC2 (killer cell lectin like receptor C2)
- THAP9 (THAP domain containing 9)

Decreased expression (6):
PKN1, HIF1AN, RTN4R, IGBP1, POLR1A, FAH
